Organism: Mus musculus
Source: Enrichr library RNAseq Automatic GEO Signatures Mouse
Set type: genes differentially expressed between conditions of a GEO RNA-seq study

Up-regulated or higher (250):
Plau, Polr1g, Lemd2, Kti12, Zfp213, Traf1, Ark2n, Cryl1, Rassf1, Rcan1, Rundc3a, Irak2, Atrip, Mybl2, Tuba1c, Ddx51, Slx9, Nsmce3, Arid5a, Tmem79, Hook2, H4c8, Stom, N4bp3, Chaf1b,
Nop2, Mettl13, Sphk1, Mcm10, Gls2, Ttc39c, Eif2b1, Dusp6, Tatdn2, Mul1, Skil, Has2, Surf6, Nradd, Mrps18b, Pus1, Upp1, Pak1, Spout1, Ier3, Nelfe, Rtel1, Med22, Zw10, Dph2,
Cycs, Nle1, Ppan, Gpank1, Prim1, Rad54l, Tubb6, H2ax, Cpsf4, Rcc1, Pgam5, Tinf2, Wdr3, Aen, Ddx31, Nubp2, Taf12, Wrnip1, Gorasp1, Exog, Abcf2, Mogs, Ccdc22, Klf10, Tuft1,
Dgcr8, Pa2g4, Noc4l, Mpi, Ippk, Dnaaf2, Ccdc134, Rdh10, Mcm5, Mta2, H3c3, Ppat, H4c14, Bcl2l13, Prpf19, H3c8, Orc1, Inip, Ranbp1, Rnf19b, Shq1, Zfp593, H3c11, Ptpn1, Zpr1,
Prr5, Acsbg1, Nup50, Grwd1, Aatf, Egln3, Anxa8, Rasl11a, Plac8, Dph3, Ppp1r16a, Meaf6, Cdc6, Zfp664, Nol10, Mak16, Polr1e, Cgas, Bdkrb2, H3c1, Carhsp1, Junb, Lrrc59, Bbln, Ube2g2,
Nop56, Angptl4, Dcaf15, Relb, Ccm2, Nsun5, Trmt2a, Ube3d, Wdr74, Aimp2, Gadd45g, H3c2, Ext1, Csf2, Rps6ka4, Cxcl1, Slc25a25, Eif1ad, Utp6, Tbl3, Ltv1, Lrwd1, Alad, Ncbp1, Wdr77,
Maff, H1f1, Utp14a, Bop1, Pgs1, Krt80, Bysl, Il1a, Trmt61a, Nop9, Lbhd1, Mrpl49, Smim3, Vps37b, Tcf19, L3mbtl2, Atp6v0e2, Ctsw, Ier2, Ak2, H2ac6, Trip10, Prpf31, Cda, E2f2,
Nfkbia, Sfxn5, Eif2b3, Zfp7, Cdk20, Tnfrsf12a, Fen1, Adam12, Eef1d, Srprb, Ccne1, Sdc1, Gcnt2, Hbegf, Flacc1, Nup85, Ppp5c, Prkrip1, Tnnt2, Sema7a, Mrto4, Dnajb1, Bnc1, Cops7b, Errfi1,
Fastkd3, Umps, Homer3, Wrap53, H4c16, Mcm7, Wdr5, Psmc4, Tbrg4, Exo1, Aunip, Eif2b4, Zbtb48, Senp3, Ak1, Tmem222, Gart, Dok1, H2bc18, Sgf29, Serpinb2, Traip, Pwp2, Exosc1, Ahsa1,
Rrp9, Ccdc137, Prpf4, Ccdc163, Relt, Serpine1, Cdca7, Bdkrb1, 2410002F23Rik, Pmepa1, Actr1b, Helq, Timp1, Socs3, Dhrs13, Tmcc3, Il4ra, Ddx27, Dna2, Ap4m1, Dyrk3, Top3a, Timm17a, Tedc2, Trim27

Down-regulated or lower (250):
Reck, Rassf2, Svil, Srpk2, Glis3, Epha4, Pdgfra, Agap2, Mmp16, Kcnj2, Maf, Tle2, Nap1l2, Rnf24, Calcoco1, Pnrc1, Aspn, Nipal3, Papss2, Eya1, Aldh1a7, Foxred2, Rmnd5a, Herc3, Jag1,
Mapk1ip1, Nfib, Prelp, Abi3bp, Ehbp1, Zrsr2-ps1, Nynrin, Pik3r1, Rhou, Unc5c, Pank1, Gli2, Atp1b1, Pappa2, Dzip1, Pik3ip1, Snapin, Sesn3, Aoc3, Echdc3, Islr, Bhlhe41, Kbtbd7, Ccn3, Cav1,
Prkar2b, Depp1, Nceh1, Zhx1, Cryab, Plin4, Glt8d2, Mxd4, Plcb1, Prkg1, Csad, Daam2, Cacna1a, Hacl1, Decr2, Dyrk1b, Pla2g7, Spart, Snx13, Ephb3, Adh1, Zfp521, Fbxl20, Cped1, Akap6,
Gpc4, Ephx1, Crebl2, AIM1, Fgfr2, Mylip, Nhsl1, Ctnnal1, Acadm, Col4a5, Ca5b, Appl2, Sh3tc2, Trp53inp1, Dnajb4, Cdc42bpg, Niban1, Tbccd1, Itgbl1, Pxmp4, Heca, Prex2, Txndc16, Atosa, Lmo7,
Marcks, Lrrn4cl, Mef2c, Tfcp2l1, Acad12, Gm9806, Idua, Vps13a, Phka2, Svep1, Tent5b, Pak3, Dcaf6, Tlr1, Ror1, Rora, Plekhh2, Slc5a3, Akap12, Pigk, Meis2, Spry1, Sema3b, Meis1, Cemip, Calcrl,
D2hgdh, Man2a2, Ypel2, Impact, Nol4l, Gas1, C1qtnf1, Sik1, Rassf4, Sema3a, Pcmtd1, Zfp90, Tlr3, Capn5, Mettl27, Tlr6, Dchs2, Fam117a, Aspa, Cd81, Map2, Wdr19, Aph1b, Adamts1, Arhgap18,
Cog4, Galnt15, Unc13c, Synm, Kdm7a, Skida1, Sesn1, Plxnb1, Dhrs3, Tek, Nacc2, Dhrs9, Eps8l3, Ccdc141, Tgfb2, Sema6a, Stxbp6, Arhgap28, Irs1, Cdh26, Tbx15, Mylk, Tbl1xr1, Mcc, Heg1,
Ldb2, Wwp1, Rnasel, Nid2, Pdk2, Pde8b, Slc12a2, Adgrg6, Atl1, Aff3, Cdon, Foxd1, Zc3h6, Snx33, Mblac2, Hbp1, Sh3rf3, Runx1t1, Crebrf, Tcf7l2, Dlg1, Cacna1b, Fzd5, Sort1, Abcd1,
Gas7, Plpp1, P3h2, Fam114a1, Abcd2, Scn2a, Apod, Hectd2, Eya4, Abca9, Ogn, Abca1, Abca8b, Matn2, Npr3, Afap1l2, Phactr1, Smarca2, Ghr, Gm2a, Aldh6a1, Tgfbr2, Sox9, Pdzd2, Abcb9,
Itga1, F8, Dpep1, Samd10, Myo6, Lbh, Tmem119, Plekha4, Rspo2, Sh3rf2, Gstm1, Dtna, Prr5l, Arhgap20, Scn3a, Foxc1, Setbp1, Man1c1, C1rb, Mrgprf, Pard3b, Itgb8, Ptn, Sim1

Gene set: Polyomavirus Dynamic Viral Host GSE69314 1
Study: GSE69314
